# BRD-K90382497_GW-843682X_HME1_3_h_1.11_um

Organism: Homo sapiens
Source: Harmonizome dataset LINCS L1000 CMAP Signatures of Differentially Expressed Genes for Small Molecules
Set type: small molecule perturbation
Association: gene-small molecule associations by differential expression of gene following small molecule perturbation
Measurement: gene expression by L1000 assay

Increased expression (49):
G0S2 WIF1 BGN SFTPC COL3A1 CCK GALNT12 OLFM1 STX1A AUTS2 MUC5B SYNE2 GPX7 ICAM1 CES1 KCNK3 COMP LYRM1 CPM GADD45A IL1B COL11A1 FOLR1 CCL4 SPP1
THBS2 SYBU SNAP25 NEFL EIF5 INHBA TGM2 SULF1 CADM1 OLFML2B GADD45B TSPAN13 MET ADGRG2 1060P11.3 MXRA5 CMAHP CLDN10 PECR NFKBIE ITGBL1 SFTPA2 SFTPB POSTN

Decreased expression (65):
- ADI1 (acireductone dioxygenase 1)
- AKR1B10 (aldo-keto reductase family 1 member B10)
- AKR1C1 (aldo-keto reductase family 1 member C1)
- AKR1C2 (aldo-keto reductase family 1 member C2)
- ALDH1A1 (aldehyde dehydrogenase 1 family member A1)
- ANPEP (alanyl aminopeptidase, membrane)
- BCAP31 (B cell receptor associated protein 31)
- CALML5 (calmodulin like 5)
- CHST15 (carbohydrate sulfotransferase 15)
- CLCA2 (chloride channel accessory 2)
- CLCA4 (chloride channel accessory 4)
- CLPTM1 (CLPTM1 regulator of GABA type A receptor forward trafficking)
- CST3 (cystatin C)
- CSTA (cystatin A)
- DEFA5 (defensin alpha 5)
- DHRS2 (dehydrogenase/reductase 2)
- DSC3 (desmocollin 3)
- DSG1 (desmoglein 1)
- DUOX2 (dual oxidase 2)
- FABP4 (fatty acid binding protein 4)
- FKBP4 (FKBP prolyl isomerase 4)
- FXYD3 (FXYD domain containing ion transport regulator 3)
- GAL (galanin and GMAP prepropeptide)
- GJA1 (gap junction protein alpha 1)
- GREM1 (gremlin 1, DAN family BMP antagonist)
- HHEX (hematopoietically expressed homeobox)
- HMGB3 (high mobility group box 3)
- KLF4 (KLF transcription factor 4)
- KRT6A (keratin 6A)
- KRT6B (keratin 6B)
- LGALS3BP (galectin 3 binding protein)
- LYPD3 (LY6/PLAUR domain containing 3)
- MMP1 (matrix metallopeptidase 1)
- MMP12 (matrix metallopeptidase 12)
- MMP3 (matrix metallopeptidase 3)
- NID1 (nidogen 1)
- OLFM4 (olfactomedin 4)
- PALLD (palladin, cytoskeletal associated protein)
- PI3 (peptidase inhibitor 3)
- PLPP3 (phospholipid phosphatase 3)
- PMP22 (peripheral myelin protein 22)
- PROM1 (prominin 1)
- PRSS2 (serine protease 2)
- REG1B (regenerating family member 1 beta)
- REG3A (regenerating family member 3 alpha)
- RHOBTB3 (Rho related BTB domain containing 3)
- S100A7 (S100 calcium binding protein A7)
- SERPINB4 (serpin family B member 4)
- SERPINB5 (serpin family B member 5)
- SFRP1 (secreted frizzled related protein 1)
- SGK1 (serum/glucocorticoid regulated kinase 1)
- SLC38A1 (solute carrier family 38 member 1)
- SNCAIP (synuclein alpha interacting protein)
- SOX4 (SRY-box transcription factor 4)
- SPINK2 (serine peptidase inhibitor Kazal type 2)
- SPINK4 (serine peptidase inhibitor Kazal type 4)
- SPRR1A (small proline rich protein 1A)
- TBX3 (T-box transcription factor 3)
- TGFBI (transforming growth factor beta induced)
- TGFBR2 (transforming growth factor beta receptor 2)
- TLE4 (TLE family member 4, transcriptional corepressor)
- TMEM158 (transmembrane protein 158)
- TUBB2A (tubulin beta 2A class IIa)
- TYRP1 (tyrosinase related protein 1)
- WLS (Wnt ligand secretion mediator)
